Organism: Homo sapiens
Source: Enrichr library RNAseq Automatic GEO Signatures Human
Set type: genes differentially expressed between conditions of a GEO RNA-seq study

Up-regulated or higher (250):
ABCC9, AC004057.1, AC004813.1, AC006042.8, AC008592.3, AC009022.1, AC011933.2, AC017081.1, AC017081.3, AC073109.2, AC073333.1, AC243687.1, ACSM2A, ACTA2, ADAM32, ADAMTSL3, AKR1B15, AL022397.1, AL023806.1, AL136097.1, AL162151.3, ANK2, ANKRD18CP, ANKRD20A5P, ANKRD36,
ANKRD36C, AP000295.9, APOL4, ASCC3, ASTN2, ATP6V1G2-DDX39B, ATP9B, B3GALT2, B4GALNT2, BMS1P1, BMS1P22, BP-21264C1.1, BRINP1, BTG2, BX004987.1, CCDC122, CCDC144BP, CCDC3, CD163, CDKL5, CDKN1A, CELF3, CFAP54, CFAP69, CHD9,
CKS1BP3, CLEC4E, CLN5, CLU, CNOT4, CSPG4P12, CTD-2319I12.10, CTD-2369P2.12, CYP3A5, CYSLTR1, DASS-161H22.6, DDB2, DRAXIN, DUX4L7, ECM2, EDA2R, EIF3CL, EIF4EP2, ENO1P2, EPB41L4A, EPHA6, EPPK1, ERV3-1, ERVW-1, FAM228B,
FAM241A, FAS, FAT1, FAT3, FBXO15, FCRL5, FGF13, FOXC1, FRK, FRY, FSIP2, GARNL3, GDF15, GNRHR2, GNRHR2P1, GRAMD4P3, HHLA1, HLA-DPB2, HLA-DQA1, HNRNPA1P54, HNRNPLP1, HSPA1A, HTN1, HTN3, HTRA4,
IGFBP3, INKA2, INMT-MINDY4, INTS4P2, IQCN, KIAA1328, KITLG, KLRD1, KPNA5, KYNU, LGR5, LHX4, LRRK1, LRRTM2, LUZP6, MAB21L3, MAGI2, MBD5, MIPOL1, MORC4, MT-ATP6, MT-ATP8, MT-CO1, MT-CO2, MT-CO3,
MT-CYB, MT-ND1, MT-ND2, MT-ND3, MT-ND4, MT-ND4L, MT-ND5, MT-ND6, MTATP6P1, MTCO1P12, MTCO3P12, MTND1P23, MTND1P32, MTND2P28, MTND3P22, MTRNR2L12, MTRNR2L6, NAIP, NAV3, NEDD4, NOPCHAP1, NOTCH1, NRG1, NRXN3, NSRP1P1,
NTRK3, ODF2L, OPRM1, PAPPA, PARP15, PCDH9, PCLO, PGF, PGM5P2, PLK2, PLXNA4, PNRC1, POLR2J3, POTEH, PPP2R2B, PVRIG2P, RAC1P2, RALGAPA1P1, RBFOX1, REL, REXO1L1P, RGL1, RIMS2, RNF38, RP1-76C18.1,
RP11-1070B7.3, RP11-124L9.2, RP11-1264N5.1, RP11-153M7.3, RP11-159D12.5, RP11-274B21.1, RP11-298I3.5, RP11-466H18.1, RP11-47I22.4, RP11-492I2.1, RP11-512F24.1, RP11-536C10.3, RP11-567O18.1, RP11-592N21.1, RP11-611O2.3, RP11-641D5.1, RP11-749H20.3, RP11-889L3.1, RP11-9J18.1, RP3-423B22.5, RP4-613B23.5, RPAP2, RPL12P20, RPL17-C18orf32, RPL17P43,
RPL23AP2, RPL5P9, RPS26P31, RPS2P55, SCN2A, SCUBE1, SESN1, SESN2, SFT2D3, SGIP1, SHANK2, SHC4, SHISA9, SIK1, SKINT1L, SLC24A5, SNX18P3, SOD2, SPDYE16, SPP2, SPRED3, SPTLC3, SRGAP3, STK33, SULT1B1,
TAS2R30, TBC1D8B, TFPI, TMEM182, TMEM212, TMEM45A, TMT1A, TNFRSF10A, TOB1, TP53INP1, TPTEP1, TRIM22, TSPYL6, TTN, UNC80, VCAN, WDPCP, XAF1, YBX1P1, YES1P1, ZBTB20, ZC3H11D, ZMAT3, ZNF117, ZSCAN30

Down-regulated or lower (250):
ATG4D, H3C6, TUBB2A, PAGR1, H4C1, H4C14, NDUFB2, UNC45A, LAGE3, ECI1, CKB, TK1, KIAA2013, H2AZ1, CNRIP1, ENDOG, ARMC6, AP2S1, APBB1, ROMO1, ENO1P4, IARS2, DDX39A, SURF1, AP000350.10,
TUBB2B, DYNC2I2, MRPL12, SNRPB, LSM4, GEMIN4, TST, ACSL1, TACC3, MGAT4B, HES6, SERINC1, PLCXD3, DUT, SIVA1, H4C2, RANGAP1, ATAD3A, UBE2S, NCAPH2, GPR161, MAGEF1, SSNA1, RPLP2, H3C10,
HINT2, KEAP1, SCCPDH, H3C15, APEX1, SMO, NPM3, LSM2, AC243734.1, DGCR6L, CIAO2B, NUDT1, AC009133.22, PLK1, COMMD6, PCYT2, TXNDC17, PSMB3, TIMELESS, MCM7, VEGFB, TCAF1P1, AC007192.4, RP11-408P14.1, PMVK,
RPS16, SEPTIN8, GRSF1, AC010970.2, MAGEA6, SLC2A3P1, GINS1, TYMS, GALK1, APRT, HRAS, HDHD5, UQCR11, NOC2L, MCM2, COMMD4, TWF2, TMEM14C, RSAD1, PYURF, HMGN2, MRPL11, SACK1A, MRPL15, CTD-2550O8.5,
TIMM10, LEPR, H3C13, TPI1, CCDC124, MRPL20, DTYMK, RPS21, NELFB, C8orf33, ESPL1, PIMREG, STK11, TSPAN13, TMEM179, H3C2, CCDC167, CDT1, H3-7, CMTM4, HINT3, BZW1P2, SRSF2, AC105052.1, SF3B5,
DLK1, H2AC25, GSTO1, NONO, NOSIP, DHFRP1, SNX17, MTCH1, NMU, PLLP, NEFH, RPA1, C19orf48P, APH1A, KIF4A, GLO1, NDUFB6, MTFP1, KMT5A, HAUS4, LYN, TLN1, IGFBP4, H4C9, DCP2,
LAMTOR4, THAP11, UQCRC1, INO80B-WBP1, SELENOH, RPS19BP1, FUZ, MCM4, NCLN, H3C14, MCM6, PIGW, PHC2, MDH1, METTL13, HNRNPM, TMSB4X, FMC1, LONP1, INHBA, NFE2L1, LPCAT1, POLR3K, MRPL41, TNFSF12-TNFSF13,
HMBS, CDCA5, SLC25A15, PDRG1, RPS5, UQCRQ, MRM2, ATP1B3, CH507-9B2.3, ATP5F1E, CENPB, CDC20, AGPAT2, PSMD2, PYGB, DHCR24, HSP90AA1, IRAK1, SEPTIN9, BLOC1S5, POLD1, RP11-673C5.1, CD320, POGLUT3, TRIM28,
NDUFAF3, GGH, SNRPE, PSMA7, E2F1, SLC27A4, SAPCD2, RP11-574F21.3, RPA3, RBM42, ADISSP, GNG11, TSEN34, TECPR1, TMEM203, AURKAIP1, EIF4A1, CCNB1, MZT1, PLEKHJ1, IGFBP2, SNRNP25, C11orf96, PSMB5, EIF1AX,
UHRF1, LPGAT1, RASSF3, CDK4, DGKD, NDUFAB1, HACL2, ARHGEF1, RBX1, FDPS, RTL1, LTAP1, KIF2C, CENPA, H1-10, H2AC12, H2AC19, AC244489.1, OAT, MZT2B, CNDP2, GNG10, E2F2, RTN3, ANAPC11

Gene list: Setd8 Strategy Reactivation High-Risk GSE81626 1
Study: GSE81626
